Gene set: Elimusertib hydrochloride_PANC-1
Species: Homo sapiens
Database: Harmonizome dataset Tahoe Therapeutics Tahoe 100M Perturbation Atlas
Description: Elimusertib hydrochloride perturbation in PANC-1 cell line (Tahoe Therapeutics)
Set type: drug perturbation
Association: gene-drug perturbation associations by differential expression of gene following drug perturbation
Measurement: gene expression by RNA-seq

Increased expression (100):
MYH9, SUPT5H, SMAD3, PLOD2, TXNRD1, NPM1, PLEC, HNRNPA1, SOD2, PAF1, RNF213, AHNAK2, TNS3, HNRNPA2B1, NFE2L1, RPL4, NFE2L2, MBNL2, RPS4X, SEPTIN9, PPP1R15A, FLNA, DSCAM, INTS6, HSPA8,
CANX, STAT1, RPL7, OGA, ARRDC3, ATF6, SPTAN1, ABCC1, HNRNPH1, ZNF146, EEF1G, RPS12, BRD2, KRT18, PPP6R3, RHOBTB3, CLIP1, AARS1, ABLIM1, ACTN4, EIF2AK2, PARP14, CACNA1D, MAP3K10, HIVEP2,
HNRNPU, PTPRJ, EEF2, DDX3X, CEP250, UTRN, SF3B2, KDM3A, SQSTM1, RPL13A, SERINC1, EIF4B, MRTFA, GNPDA1, JAK1, EPB41L2, APP, FLNB, RSL1D1, NAMPT, FAT1, DYNC1H1, ATXN1, RPS3, MYPN,
HUWE1, TNFAIP2, DDIT4, ZSWIM6, GIGYF2, HNRNPUL2, ABTB2, PHF3, SP100, XPO1, ROBO1, STAT5B, ATF3, SLC7A11, YWHAG, HLA-E, DDX6, SLC39A14, RPS7, MED13L, TAF15, ZNF608, SPTBN1, CABIN1, CASC3

Decreased expression (100):
AKAP12, VIM, GAPDH, SERPINE1, RPS16, TMSB10, TM4SF1, ITGA2, PTMA, THSD4, UACA, VCL, CD44, ERRFI1, KCNMA1, ACTG1, RTN4, PHLDA1, EGR1, EEPD1, SLC35F3, HMGA2, HMGA1, MT2A, MACF1,
MAP1B, FOSL1, PFN1, SLC4A7, AHNAK, S100A6, ZFP36, MCL1, IGF2BP2, RPL35A, PITPNC1, PDE10A, NT5E, ATG7, CDCP1, JMJD1C, POTEF, CD59, MCTP1, TANC2, PTPN14, ASPH, WWTR1, PTK2, SPRED2,
ITGB1, TMEM123, RPLP0, HSP90B1, RAP1B, SLC38A2, CENPF, CTSD, NPAS2, FNDC3B, CBX3, EXT1, SDK1, RAB7A, LRRFIP1, NHSL1, MYO10, AP2B1, HSPG2, UBASH3B, FMNL2, NAV2, HIVEP3, ANGPTL4, CCND1,
BIRC3, SBF2, KCNQ5, ACTR2, ATP13A3, MYADM, NUCKS1, TBC1D8, PDIA3, RERE, NF1, PTPN12, THOC2, HSP90AB1, EIF3K, BMAL2, EHBP1, VMP1, CD109, EIF4G2, RPS21, ELL2, RPLP2, PLEKHG2, RNF220
